Organism: Homo sapiens
Source: Harmonizome dataset LINCS L1000 CMAP Chemical Perturbation Consensus Signatures
Set type: small molecule perturbation
Association: gene-small molecule associations by differential expression of gene following small molecule perturbation
Measurement: gene expression by L1000 assay

Increased expression (39):
- PRKACG (protein kinase cAMP-activated catalytic subunit gamma)
- PSMD4 (proteasome 26S subunit ubiquitin receptor, non-ATPase 4)
- NGRN (neugrin, neurite outgrowth associated)
- HSD17B10 (hydroxysteroid 17-beta dehydrogenase 10)
- VIPAS39 (VPS33B interacting protein, apical-basolateral polarity regulator, spe-39 homolog)
- ADARB2 (adenosine deaminase RNA specific B2 (inactive))
- RPL19 (ribosomal protein L19)
- RPL37 (ribosomal protein L37)
- ERH (ERH mRNA splicing and mitosis factor)
- APBB2 (amyloid beta precursor protein binding family B member 2)
- RNF121 (ring finger protein 121)
- RPL39 (ribosomal protein L39)
- RPL22 (ribosomal protein L22)
- ZBTB16 (zinc finger and BTB domain containing 16)
- ELP1 (elongator acetyltransferase complex subunit 1)
- ZNF552 (zinc finger protein 552)
- PCDH11X (protocadherin 11 X-linked)
- PLEK2 (pleckstrin 2)
- IGSF9B (immunoglobulin superfamily member 9B)
- E2F6 (E2F transcription factor 6)
- RND1 (Rho family GTPase 1)
- CSRP1 (cysteine and glycine rich protein 1)
- CRTC1 (CREB regulated transcription coactivator 1)
- SH3BP5 (SH3 domain binding protein 5)
- FAM174B (family with sequence similarity 174 member B)
- TYW1 (tRNA-yW synthesizing protein 1 homolog)
- H1-0 (H1.0 linker histone)
- MTNR1A (melatonin receptor 1A)
- ATOH1 (atonal bHLH transcription factor 1)
- PFKL (phosphofructokinase, liver type)
- HLA-A (major histocompatibility complex, class I, A)
- NRXN2 (neurexin 2)
- PRPF40A (pre-mRNA processing factor 40A)
- TPT1 (tumor protein, translationally-controlled 1)
- RPL4 (ribosomal protein L4)
- MAP7 (microtubule associated protein 7)
- AHSG (alpha 2-HS glycoprotein)
- TNFRSF1A (TNF receptor superfamily member 1A)
- TULP1 (TUB like protein 1)

Decreased expression (35):
- PLK1 (polo like kinase 1)
- GARNL3 (GTPase activating Rap/RanGAP domain like 3)
- BIRC2 (baculoviral IAP repeat containing 2)
- RPGRIP1 (RPGR interacting protein 1)
- ZFPM2 (zinc finger protein, FOG family member 2)
- DYNC2H1 (dynein cytoplasmic 2 heavy chain 1)
- PIMREG (PICALM interacting mitotic regulator)
- LAMP5 (lysosome associated membrane protein 5)
- NECTIN3 (nectin cell adhesion molecule 3)
- F2R (coagulation factor II thrombin receptor)
- VDAC1 (voltage dependent anion channel 1)
- FIS1 (fission, mitochondrial 1)
- PLAAT3 (phospholipase A and acyltransferase 3)
- STARD13 (StAR related lipid transfer domain containing 13)
- GLRB (glycine receptor beta)
- DCUN1D4 (defective in cullin neddylation 1 domain containing 4)
- TYROBP (transmembrane immune signaling adaptor TYROBP)
- VPS28 (VPS28 subunit of ESCRT-I)
- ADRA2A (adrenoceptor alpha 2A)
- SLC3A1 (solute carrier family 3 member 1)
- DAXX (death domain associated protein)
- NHLH1 (nescient helix-loop-helix 1)
- SCARB2 (scavenger receptor class B member 2)
- KIF2A (kinesin family member 2A)
- PLIN4 (perilipin 4)
- CLEC11A (C-type lectin domain containing 11A)
- TMEFF1 (transmembrane protein with EGF like and two follistatin like domains 1)
- FPGS (folylpolyglutamate synthase)
- TADA2A (transcriptional adaptor 2A)
- EIF3K (eukaryotic translation initiation factor 3 subunit K)
- TARBP1 (tRNA guanosine 2 -O-methyltransferase TARBP1)
- SLC35E1 (solute carrier family 35 member E1)
- SPON2 (spondin 2)
- ADAMTS3 (ADAM metallopeptidase with thrombospondin type 1 motif 3)
- EVC (EvC ciliary complex subunit 1)

Set: BRD-K55196996
